Organism: Homo sapiens
Source: Harmonizome dataset LINCS L1000 CMAP CRISPR Knockout Consensus Signatures
Set type: gene perturbation
Association: gene-gene associations by differential expression of gene A following perturbation of gene B
Measurement: gene expression by L1000 assay

Increased expression (250):
BAMBI, DIPK1A, PCNA, S100P, RARRES1, S100A8, CFB, SLC4A4, CA2, KRT23, KLK6, LCN2, CXCL5, C3, SLPI, ECM1, DMTF1, C1S, LTF, CFI, ZMAT3, INAVA, F3, MUC16, ACTA2,
TPM4, PLAAT4, S100A7, S100A9, TFPI2, CRISP3, THBS1, TPM2, SFRP4, IFRD2, TRAM1, KRT7, ADM, ADAM10, CDKN1A, ALDH3A1, RARRES2, SERPINA3, SCGB2A1, MAN1C1, IFI27, AKAP12, MAL, CEL, PNMA8A,
VCAN, MUC5AC, PEG3, TRIM22, PNMA2, STAT1, SERPINB8, F5, PSCA, AK4, SNHG32, GPATCH8, KLK10, HTR2B, CCN2, CALB1, PHLDA1, IL1RN, CEMIP, TRIB2, GOLGA8A, TOX3, DAXX, IRF1, ARID4A,
SPCS1, PLLP, IFI44L, TCN1, CITED2, MYRF, SLC2A10, NRCAM, C1R, ZKSCAN1, AMIGO2, SPOCK2, SERPINA5, OPTN, CXCL8, PRDX2, IFITM3, COL10A1, PAH, ENC1, IFITM2, CXCL12, COL11A1, LOXL2, AOX1,
THBS2, VNN1, ALDH1A3, PRKCA, MT2A, E2F2, XIC, BST2, CAMK2N1, SULF1, CALD1, PPP1R15A, WT1, RAB5C, EIF3H, DSP, MVP, RHOBTB3, MAP1LC3B, GABRP, CYP4F3, XAF1, LY96, IFITM1, TMEM45A,
MEF2A, NQO2, FYB1, DACT1, GPX4, SLC44A4, EPHX1, KRT14, RAB31, PDE4DIP, PIEZO2, IKBKE, GAS1, GYPC, NOX4, KLRK1, NOP56, PHF11, NVL, S100A2, BBOX1, ADH5, EPYC, PLAUR, FXYD5,
COX7A1, C7, RAI14, PTGER2, PTGIS, HOMER2, DNAJB9, GSTK1, COG7, HSPA8, BHMT, PLAT, TMEM260, ACAA1, EVI2A, KYNU, SKAP1, LYPD3, CCDC198, HERC5, ZIC1, ALDH8A1, IPO13, TFRC, JUNB,
NR1D2, MICB, GATM, GZMA, GRB7, PDZK1IP1, NPRL2, WNT5A, SERINC5, AKR1B1, AKIRIN1, H2AC6, NT5E, MAP4K4, LXN, INHBA, ZFP36L1, TCTN1, SLAMF7, TNFRSF12A, RRAGD, G0S2, DSE, GSAP, TCEAL2,
BPGM, CYP1B1, LYPLA1, ALG5, TGFB1, CLDN10, DNAJC22, C21orf91, BICC1, NUDT4, CYP4A11, GBP2, HLA-DQA1, HMGA1, RIOK3, CAPRIN2, BTG1, NEU1, YWHAE, CAPN3, ASRGL1, RNASET2, QPRT, CCNA2, BRD2,
EYA2, HOMER3, UGGT2, PITX1, PI3, PERP, BCL3, AK1, NMD3, ATF3, RCBTB2, ATF5, RGS1, DCN, EIF2S3, S100B, NMRK1, KLF9, DPYS, AGTR1, IL32, SMARCD3, RPS27L, MDK, CYBB

Decreased expression (249):
TSPAN13, BLTP2, MAOA, TCTA, CHKB, TFF3, MALL, NETO2, SFTPC, SLC26A3, TXNDC9, PTGER4, LMO3, FASN, SNX7, LPCAT1, SC5D, NTRK2, DLK1, IL13RA2, DCLK1, SELENOP, SORD, NOTCH2, PCP4,
APLP2, SFTPB, CPA3, NAV2, INHBB, CLU, GPA33, ADARB1, CASP10, ALCAM, AGR2, PLPP3, PDE2A, CLEC3B, ZW10, CXCL14, OLFM4, CYP4B1, HPGD, ARG2, GEM, CLDN5, HHEX, ARMCX6, ZBTB16,
TSPAN7, ANOS1, SIRT3, IRAG2, ID1, MYB, HMGB3, GPC3, IFT57, PIP, RNASE1, KIF20A, CLCA1, RPS6KA2, CD320, SIDT2, ADGRF5, TTC39A, COL14A1, COMMD8, SPINK2, P2RX1, MT1M, FKBP4, PACSIN2,
STC2, LDOC1, LOC283683, HOPX, MFAP4, PMP22, GUCY1A1, MAP7, TMEM131, SH3BGRL, HTATIP2, VBP1, FXYD1, ADIRF, C11orf71, FOXM1, TNS1, RPS4Y1, RASL12, MID1, ELOVL5, NDNF, CEP15, ARHGAP29, ID4,
IGFBP2, INPP5A, TMEM158, ACACA, XYLT1, AP2A2, SFTPA2, C1orf115, AQP1, ACKR1, IGSF3, SKP2, MRTFB, LAMC1, MEP1A, PARM1, SMS, TRIO, DROSHA, EIF1AY, PPL, OLFM1, FABP4, HS2ST1, DCK,
ECE1, ELN, ADGRA3, TENT5A, LCP1, PLA2G2A, GET1, MYO5C, SDF4, HADHA, OIP5, CDH1, LBR, DPYSL3, VWF, FBLN1, SPINK4, TPSAB1, PLAGL1, SDC3, HIRA, DEFA6, HIC2, CAMKK2, ABCA3,
NCAPD3, TBX3, SEPTIN6, GATA2, SPECC1L, LPAR1, CYB5R3, KRT20, ZBTB18, VEGFD, EPS8, DHDDS, DHCR7, HSD17B12, SI, MAOB, NOTCH2NLA, RAD51AP1, PI4KA, ABL1, DNMT1, PFAS, ZG16, HSD17B4, LRP4,
P3H2, KDM5D, ADGRL3, SPARCL1, LAMA5, ACKR3, SLC25A24, ERG, RXRA, SFTPD, WFS1, JRKL, MCTP2, ADORA2B, DUOX2, TCF7L2, GSTM3, NIT1, ENO1, SWAP70, SLIT2, HIBCH, GCG, SPINT2, ADGRG6,
EXOC3, ATP6V0A1, PLIN2, SRD5A1, KBTBD11, GSTT2, SEMA4C, HMMR, BAD, TSC22D1, FSD1, PDGFRL, PID1, PITX2, DNAJA3, CD302, HLA-DPA1, GNG12, IGSF1, EYA1, G6PD, MBNL1, NPTX2, CBFA2T3, ARMCX3,
NAT2, PPP1CB, TSPYL4, ASF1A, PIK3C2B, CCDC92, FABP6, PLEKHM1, GLB1L2, GALC, DHCR24, SLC39A6, CAVIN2, TSPAN4, TBL1X, RAB32, FAM13A, MEOX2, HEPH, BZW2, EGFL6, BCAP31, ITIH5, SLCO4A1

Set: CBLIF
cobalamin binding intrinsic factor (NCBI Entrez Gene Database, 2694)
Link: https://ncbi.nlm.nih.gov/gene/2694
